Set: 28d MEX
Species: Rattus norvegicus
Database: Enrichr library TG GATES 2020
Set type: genes differentially expressed in rat or human cells and tissues after a compound
Resource: https://toxico.nibiohn.go.jp/english/

Genes (169):
Btg2, Il1b, Pla2g12a, Gsta3, Cav2, Aldh1b1, Cited2, Abca8a, Pdk1, MUP8, Uggt1, Mpzl2, Tom1l2, Eml1, Il1a, Fcgr3a, Slc25a25, Slc6a6, Ms4a6a, Capg, Clk4, Pfkfb1, Acly, Skil, Tm7sf2,
Hspa4l, Lpin1, Igll2, Acot2, Proser2, Irf7, Abhd2, Sema4a, Lgals3bp, Cyp1a2, Fasn, Ccnd1, Il7, Stac3, Ston2, Csrp2, Thrsp, P4ha1, Jun, Bcl2l1, Eppk1, Midn, Sult2b1, Zfta, Ilf3,
Fcna, Me1, Gbp2, Il18, Spic, Slfn3, Jchain, Rprm, Spink1, Slc22a25, Irf1, Elovl6, Id2, Slc27a5, Rapgef4, R3hdm2, Arhgap9, Mid1ip1, Impa2, Slco1a6, Klf2, Ncam2, Ctdspl2, Per2, H6pd,
Cavin3, Topbp1, Glyatl2, Ly86, Klf3, Gse1, Vegfb, Gstm7, Vnn1, Pla2g4a, Ip6k2, Acaca, Lcn2, Tifa, LOC100911030, Ly6e, Ppp2r2a, Ugt2b1, Fam204a, Oasl2, Slc2a5, Hacl1, Kcnk5, Mx2, Adora2b,
GM14744, Sgf29, Mmp14, Angptl4, Tle1, Steap3, Cd5l, Psmb9, Abcc3, Cyp4a8, Slc34a2, Dhcr7, Il33, Tap1, Cyp4a1, Acsl3, Adgre1, Ifitm3, Gzma, Esm1, Acss2, Aspa, Tuba4a, Nrep, Cyp26b1,
Ca3, Simc1, Dnase2b, Ca1, Igg-2a, Cpt2, Epha3, Tsc22d1, Ccl5, Bmf, Wsb1, Serpina7, Eeig2, Plin3, Pdk4, Plcxd2, Acsm2, Foxa3, Rnd3, LOC102555635, Nqo1, Vps37b, Slc1a4, Cyp1a1, Fgl2,
Syf2, Cryl1, Irf9, Nfkbiz, Slc13a4, Cep152, Dhdds, Gadd45g, Pde4b, Dimt1, Nedd9, Aldh1a7, Dusp6, Sds, Mnd1, Eci1, Snx21, Tnfrsf1b, Arhgap27
